Set: CARMIL2
Species: Homo sapiens
Database: Harmonizome dataset LINCS L1000 CMAP CRISPR Knockout Consensus Signatures
Description: capping protein regulator and myosin 1 linker 2 (NCBI Entrez Gene Database, 146206)
Link: https://ncbi.nlm.nih.gov/gene/146206
Set type: gene perturbation
Association: gene-gene associations by differential expression of gene A following perturbation of gene B
Measurement: gene expression by L1000 assay

Increased expression (249):
HSPB1, HS2ST1, AQP3, HMGCS1, MAGEA3, KYNU, ROBO1, TLR4, ALOX5, AKR1C3, MT1X, BMP4, JCHAIN, OSBPL10, TNFSF10, CXCL13, TGFA, S100A2, ID1, MT2A, PLIN2, ID3, TNS3, SERPINA1, AKR1C1,
CYP1B1, HSPA1A, TGFBI, LEF1, PDGFC, KRT17, MT1H, AKR1B10, NID1, MT1G, MAFB, RNF167, IFI44, PRAME, CXCL10, CD86, INHBB, MAGEA12, IGFBP5, CAV1, CSTA, CLEC2B, LPAR6, PRKCA, H2BC5,
SLC2A1, CD40, CDKN1A, SERPINE2, BIRC3, KCTD12, CXCL9, CSGALNACT1, SLPI, SNAI2, AKR1C2, ZNF91, MT1HL1, ITGA3, VEGFA, MT1F, LYST, AMIGO2, CCL20, HSPA6, PDLIM4, HERPUD1, GPRC5B, TFPI, TMT1A,
HCRT, LYZ, ARHGEF3, LYPD1, DMXL2, CFB, SAMSN1, CP, CYP1A1, ANXA1, RHOB, KRT14, CYB5R1, CAV2, ARL4A, ACSL1, FTH1, DHRS2, KLRB1, CCL5, POU2AF1, CHN1, IFI44L, MMP7, PLK2,
TRIB2, H2AC6, WDR7, CNN3, LOXL2, VWF, OPN3, NIBAN1, JAG1, C1QB, CD36, ZNF185, PXDC1, ITK, CFD, KRT5, TM4SF1, DHCR24, TSC22D1, NPL, PLOD2, NCF2, PPARG, GIMAP6, ZNF512B,
RIN2, REG1A, OSTM1, KAT2B, PRSS21, GZMA, TRIM29, UCP2, STK10, TNIK, LY96, ADM, APOBEC3G, CAMK2N1, SYNM, LRP4, DENND1B, SULT1A1, RRAGA, IPO13, PALMD, UNC45A, H1-2, MID1, NUPR1,
FLNA, ACSL4, SDC4, CRYBG1, ENTPD1, TAPBP, IGFBP1, BLVRB, HSPA4, LTF, ARG2, PPT1, SMG7, SLC38A1, PFKFB3, VCAM1, GPR137B, CLCA2, TBC1D9, ABCC3, ABHD4, TGFB1, MSMO1, S100P, KMO,
MMD, KLF11, ZNF217, COMT, G6PD, SH3GLB1, RGS1, ZFP36L1, TSPAN7, PEA15, GALNT1, EPHX1, PIK3CA, GADD45A, SOCS2, BACH1, IL6ST, CEBPB, PRR4, PIR, DEPP1, FRAT1, ACP3, GZMK, IL10RA,
MARCKS, BTN3A3, MT1E, AHSP, PON2, ADAMDEC1, ATP2B1, NPC2, HMGCS2, RNF128, SAT1, VAMP7, PLAA, DLX2, KRT15, GPATCH2, FKBP4, CITED2, SLC7A11, SOAT1, GCLC, DGKA, PTPN4, KRT7, MAP4K4,
SPOCK1, PRKCI, CD70, CHMP4A, MSMB, P2RY13, FSCN1, C1RL, LEPR, IL18, SOCS1, ST6GAL1, PSAP, C1orf115, RAB29, MAGEA4, C1QA, HLA-DPA1, ICOS, VNN2, CD2AP, CTBS, ASAP1, ITGAV

Decreased expression (250):
MAP7, FIS1, ADO, MAT2A, TFF3, TMSB15A, SFRP4, LPAR1, SLC5A6, PROM1, STMN2, ESR1, LAMP5, KRT19, TFF1, RNPS1, FAM30A, MBL2, CEACAM5, KCNE4, ELN, ESRP1, CCN5, CRIP1, FAIM,
ALDOC, SOX11, RAB25, PDGFRL, THBS2, MFAP5, METRN, EGR2, NFASC, ADAMTS1, SRC, CHGB, ASCL1, HPGD, PODXL, ENPP1, PTGIS, DCN, FBLN5, RET, INSM1, IRX5, TIMP3, HNRNPL, COMP,
PXDN, GUSBP3, RAPGEF5, LGR5, CYBA, GAS1, AK1, SDC2, ASRGL1, XPO7, BIN1, AKAP8, EEF1A2, CASP2, GAL, U2AF1, LRRN3, IGFBP6, APLP1, ATP2C2, CELP, ST14, SPP1, HS3ST1, BCL11A,
HMGB3, CXCL12, ARID4A, SERPINA3, CLDN7, HOXC6, MYB, NPY, GSN, DDX39A, AUTS2, LRRC15, IFITM2, ZNF160, BSPRY, CYB5R2, SCGB2A1, PDGFRA, STMN4, LOXL1, NUTF2, ATP1B3, ACTA2, PRELP, BEX1,
CEACAM6, TNFAIP6, MEG3, GSTT1, EIF5, C1QTNF3, ITGBL1, COL10A1, BTNL8, SIVA1, MAPT, MXRA8, DLGAP5, GRHL2, SPINK2, FMO2, RNASE1, MRPL23, SERPINB4, CDC20, CACNA2D2, ACAT1, ATP5F1D, MYCN, SLC25A6,
KHDRBS3, FXYD6, ATP10A, ATP8B1, PTPRD, PLIN3, TSPYL5, DNTT, PNMA8A, OXA1L, DHFR, KCNN2, SLC17A9, HAS1, GNAS, CD81, STX1A, SRSF1, ASPN, AREG, BZW1, TAGLN, AHI1, PBK, ADAMTS5,
SPON1, TCTA, ZNF721, IL13RA2, TOX3, ATP5MG, SLC27A2, PRR11, SLC1A1, CLDN3, RAMP1, ACTB, HAUS2, STX10, POLE2, KIF20A, ARMCX1, PUDP, KIF1B, NPIPB3, DDAH2, LSM4, DSE, NDRG2, HNRNPAB,
RUFY3, FLRT3, OLFM1, S100A14, SNHG14, CALCA, ABCB1, FBXW12, EGR3, SSPN, PRC1, IMPA2, IFITM3, CSNK1E, PCLAF, PAK3, AKIRIN1, STAT3, AP1S1, MUC2, MAB21L1, ZNF264, AMD1, UBE2S, NOP53,
ESRP2, OAT, PRMT1, CARTPT, EPCAM, PIN1, NDUFB1, ADH1C, BEX4, ANXA6, PRPF19, SNAP25, PTS, B3GNT2, NDUFAF3, POLR2L, MFAP2, CYP2B6, KIFC1, ISOC2, DDX17, MAP2K6, FA2H, CEMIP, TSPAN13,
USH1C, OLFML3, REEP1, CAMK2B, STK39, CES1, SLIT1, MYO5C, NAT10, PDAP1, SLC26A2, NAALAD2, STT3A, GTF2H3, COL14A1, EMP1, FXYD1, SERPINF1, STEAP4, LUM, DLST, ZNF207, CD200, PCOLCE, MSRB1
